Organism: Homo sapiens
Source: Harmonizome dataset LINCS L1000 CMAP Chemical Perturbation Consensus Signatures
Set type: small molecule perturbation
Association: gene-small molecule associations by differential expression of gene following small molecule perturbation
Measurement: gene expression by L1000 assay

Increased expression (198):
PUS7L, S100A7, FUBP3, PHACTR2, ACAP1, GLOD4, PIGR, GIT2, TMEM147-AS1, APOBEC3B, ADGRL4, ABCA1, SLC9A2, CA14, FAM234B, FYB1, TGFB2, OTUD7B, P3H2, GFRA2, TCP10L3, CNN3, SBNO1, CD177, SACS,
PTEN, FOXE1, IGF2BP2, C9orf40, PDE8B, HMGA2, KRT24, ABL1, CHST11, CASD1, SHQ1, PLA2G3, ITGB1, EPHX2, USP10, PGC, DXO, KLF12, KDM3B, ALPL, CACNA2D1, KCTD3, HSD3B2, CARD9, DUOX1,
GTF3C4, DYSF, INTS3, MAP3K1, NR5A2, C11orf71, PFKFB2, LOC202181, CAAP1, KPNA4, GLUD1, PLAAT2, ENSA, FABP5, LY6G5C, CDC7, UST, FZD7, NSUN6, RIN3, RASSF2, F12, MAK16, ASTN1, CNNM1,
MAP1B, SH2B3, APOBEC3A, DCAF16, CD1E, CNGA1, LIN7A, C22orf46P, SULT1B1, RNASEL, SMCO4, RBM14, BMPR1B, EN1, PTPRJ, ACSS3, HSPA2, ARMCX4, RPIA, NACC2, DNASE1L3, LINC00939, EMILIN2, POSTN, SEZ6L,
PBX3, TXN2, PPARGC1A, ENTR1, HSPB6, GLIPR1, THBD, ERAP1, STEAP1B, CD1B, SLC22A4, ZNF93, ACTMAP, SYCP2, BLM, RARRES1, AGO3, KLF9, CLCN4, NXPE4, MGAM, DRC9, USP13, WDR1, PARK7,
GUCA2B, ATP4B, DENND1B, MORF4L2, IL1RAPL1, MT1HL1, KCNE1, DHX32, DLEU1, DIAPH2, MRPL35, TARDBP, ANGPT1, KRT16, KRT5, MAP7D3, ARHGAP12, SNHG14, SLC4A4, GALNT14, ADGRF5, UTF1, APBB1IP, NUDT15, SYTL2,
RSPH14, TRIB2, SLC22A3, DTNA, PDE5A, RBMS3, VASP, IGSF1, SPOP, JOSD1, MRPL2, DOCK5, MNX1, PDE11A, CD2AP, NRAP, HTR6, MIS18A, HAS2, BFSP1, UBR2, PIGV, IGFBP4, CRX, CDC42SE1,
KLRG1, CD5L, HES1, SNU13, PLEKHB1, LY6D, ISG15, GSPT1, MAGEC3, PDK4, LYZ, BIN2, AQR, CTSG, CYP2A13, FAM114A2, NFATC1, ANKRD27, KRT12, ZZEF1, B4GALT1, ELL2, VPS35L

Decreased expression (216):
HSP90B2P, RAE1, CBR1, ITGB5, STK25, PGR, NUP62, STX1A, LIG1, FMR1, RASSF7, BLCAP, PRSS21, PDYN, NDUFA10, MMP14, EMX2, SPTBN2, SLC30A1, FARP2, LAMP5, BHLHE41, CLDN3, TJP3, COPS8,
TRAPPC6A, PHF20, DEPDC1B, ST18, STK17A, WNT2, IGF1, APOL2, MSLN, CD200, CLEC11A, ZSCAN16, ESR1, ATXN1, WT1-AS, IL20RA, ARHGEF5, PAQR4, SLC35H1, SCNN1A, ZFP36L2, RNF185, CHODL, DUSP4, URGCP,
LIMS3, RAD9A, KLK11, ZNF212, PLEKHG3, PRKD2, TSEN34, ARL4D, FASTKD2, RAB17, TINAGL1, NDUFA3, ZNF419, EMD, RUNDC3A, PPP1R16B, RAB40B, H2BC12, OR2S2, PLCB1, LRPAP1, LAMC2, GREB1, APOL1, TAS2R13,
KCNMB3, CEL, CARHSP1, ELOB, PLLP, PQBP1, HOXB6, ERG28, TPM3, PLXNB1, RPL19, KIF3B, KLK6, BLVRA, VPS41, TMEM40, ST14, GALNT11, SPTLC2, EI24, TFCP2, ASRGL1, CMTM6, COL17A1, ZNF135,
ZNF133, HOXA11, ZNF839, CDS1, RAMP1, ZNF701, CD70, KIF5A, NCOA6, HNRNPF, SMARCD2, SPATA2, PDCD6, TFAP2A, NHS, RBBP8, ATP6V1B1, HOXB5, IP6K2, CDK5RAP1, UNC119, GSTT1, AREL1, FBXW12, STXBP6,
IRS1, ZNF835, AIFM1, C14orf93, CSNK1G1, BAZ2B, GPR153, LRRC42, IKBKG, PLXNA2, CYTH3, HOXC4, EZH2, HSD17B12, SCN3B, ZNF816, KLK8, PHLDA3, GRB7, CP, NTSR2, HNRNPDL, ZNF35, PIGT, ETS2,
RPL29, ZNF426, AMPH, ASAH1, NDUFS6, L2HGDH, RPL11, PLXNA3, PCDHGA9, CCNL2, PKP3, ZNF224, SEPTIN2, GORASP2, HPF1, SSH3, DYNC1LI1, ZNF528, SERPINA1, SP110, DCUN1D2, RLN2, ZNF223, CCNG2, EMC2,
PADI3, GABPB1, KCTD7, ERAP2, PTGIR, TUT1, ZNF264, CDK17, PRPF19, MXRA5, NFRKB, CASP4, RPS25, TOPBP1, SFRP4, VPS4B, SCAND2P, PRKAB1, FDFT1, RAB2A, AOC1, CALHM2, UBE2V1, ANAPC5, BCL9,
RTF2, RBBP7, MSL3, SPAG4, MYL3, KIF3A, ZFPM2, LANCL1, KCNK15, NPY5R, GSS, MPZL1, TUBA3D, FH, RPS3, DPT

Set: BRD-K50201262
